# hsf1 19179333 rko colon carcinoma lof human gpl6244 gse12762

Organism: Homo sapiens
Source: Enrichr library TF-LOF Expression from GEO
Set type: genes differentially expressed after knockdown, knockout, mutation or overexpression of the named gene
Resource: http://www.ncbi.nlm.nih.gov/geo/

Up-regulated or higher (514):
SLC16A9, DIP2A, PPIB, FAM221A, WASHC4, HSF2, C10orf55, ZBTB1, ATP11B, CLIP1, ZCCHC9, ACBD5, KMT2E, TMEM60, FLCN, TMF1, MBD2, PPM1K, CHMP2A, ZNF146, NEU1, RPL23A, ISCU, GOLGB1, TTC14,
TIMMDC1, EIF1, VRK1, FILIP1L, ERRFI1, KMT2C, UFC1, CLPX, DLG1, NSRP1, COMMD6, ARL13B, TFB1M, APC, CDC73, SCPEP1, LAMTOR3, CASTOR1, RIPK2, RNF103, TAX1BP1, OR2M7, FBXO38, USP9X, POLR1HASP,
HMGN4, LMAN2, RDH10, SLC39A1, JMJD1C, PRMT3, THUMPD3, CDNF, C3orf52, GABARAPL2, FER, NEDD4, NMD3, NFE2L2, CTNNAL1, ACTR3, RAB13, PRDM8, SAAL1, RIMOC1, CMC1, RAD50, NPC2, TMEM64, ADPRHL1,
STAG2, ANKRD36C, ATRX, ANKRD31, KRIT1, RPS9, ATOSA, LOC100288332, ZC3H15, RRAS2, RNPC3, CCSER2, PHYKPL, RAMAC, CDK5RAP3, LIG4, CD55, CRY1, CARS2, GJC2, KU-MEL-3, SAT2, APOBEC3G, SLC17A5, SLC2A3,
CIRBP, NPAT, TOMM20, FHOD3, STYX, URGCP, NAPG, DARS1, ADCK1, NOA1, C9orf85, CPM, DNAJC18, FKBP11, UCHL3, SAT1, UAP1, SDHB, MASTL, LOC441601, MTF2, FAM3C, TBL1XR1, CFAP68, COX17,
TUBG2, GLO1, ATOSB, CPAP, NAA35, UFSP1, MRC1, EFCAB11, ARL5A, NME2, TVP23C, PSMB8, NDUFAB1, TUBB2A, RPS20P27, RPL10, ZMYM2, ABL2, GRINA, LRMDA, BORA, NEDD4L, TOM1L1, CDK6, CCN1,
SLC30A9, ARSJ, TMBIM1, IFIH1, NOP53, MYH7B, MTFR1, REV3L, WBP4, DST, ANKRD12, ARHGEF28, PPFIBP2, MTIF2, MIR21, CUTA, GPC6, CTBS, MIER1, FBL, DNAJC13, PDCD4, GPR179, SLC38A6, PPP1R15A,
ADAM9, LOC100128775, RNASEK, POLR2H, LSM14A, PMS2P6, CREB5, CYP51A1, CD44, LOC643406, TMEM209, BET1L, COMMD3-BMI1, DYRK3, PABPN1, PDP1, LOC613037, RNF5P1, LIPA, YOD1, LTA4H, DSE, ACYP1, STK3, SLC50A1,
ZNF605, CCDC82, CXCL2, CBLB, WDHD1, IARS2, SLMAP, ALG8, AAMP, TIPIN, RCC1L, AARS1, ZC3H8, MDP1, LACTB, PLAU, PARK7, TRAPPC6A, FIS1, IL6ST, RNF130, PRP4K, CLK2, ADCY10P1, BMI1,
USP8, GJA9-MYCBP, BCL7C, GAL, SYS1-DBNDD2, RCOR3, GET4, PNO1, SERINC1, GJB5, YPEL5, PTRHD1, GPR132, SYDE2, RSL24D1, COPB2, TSEN15, DHCR7, PPIL4, DDX60L, PALB2, TRAM1, PRDX5, EPB41L4A-AS1, TMEM14A,
TEP1, OARD1, CSNK1G3, ZKSCAN5, DDR2, CPLANE1, FUCA2, SREK1IP1, NXPE3, ANXA4, KLF3-AS1, PI4K2B, ARF4, FBXL3, HIPK3, MTURN, CFAP97, IFI16, DTX2P1-UPK3BP1-PMS2P11, IMPDH2, TIGAR, EIF4A2, CSPP1, WDR45, DAD1,
NFAT5, EVI2B, IGFL2, APOOL, LRTOMT, DSCR10, TBC1D4, IQGAP1, SNHG32, ATR, MRPS14, SEC22C, DCAF6, SLC7A2, INTS2, NCKAP1, ZFC3H1, SLCO1B3, ERCC6L2, ABRAXAS1, RPLP1, CNTD1, SCARNA10, WDR27, RLIG1,
COIL, RAB5A, ZCCHC18, REXO2, TBC1D23, TMEM59, WDR19, DDX18, ORMDL1, SAMD9, MAP3K7CL, SQLE, CEP250, RPS26, SYF2, CAMK2D, MAGEA12, GTF2H5, CAB39L, SLU7, SNORD50A, IDI1, SLC25A6, SOD2, LCOR,
PLEKHG4B, DIAPH3, COA4, RPL35A, PROCA1, RRAGC, BIRC3, HYMAI, PLBD1, LURAP1L, SCGN, PAIP2, NDUFC1, ZNF717, MIR127, COPRS, DIAPH2, FANCB, RAB7A, ATIC, ARID4B, MBNL1, CYLD, NAF1, IMPACT,
ZNF567, RNF6, BACH1, IRAK3, CEP128, BBX, ZBTB38, SUMF2, ANKZF1, MAP4K3, PABPC1, RWDD3, LOC100271836, CHUK, EZR, THOP1, C5, TMEM14C, MLH3, MRPS24, CNST, NEK3, RAB11FIP2, SCARNA7, LRRFIP1,
NUP37, NFKBIA, CYP20A1, HSF5, ITPA, LINC00328, SHLD2, MCTP1, NBEAL1, AIMP1, ZNF292, EIF3F, STRADB, SNORD3D, RESF1, PIK3C3, ANKRD36, MGME1, TMEM87B, NFYA, RPS2, CREB3, PCMTD1, EYS, OPTN,
MXRA7, IFT20, RAB18, HSPB7, PLEKHA1, LOC541471, CHD2, NUDCD1, RRN3P1, ZNFX1, ANKRD46, LOC653501, TTTY8B, ENTR1, NHP2, INTS13, TTN, MRPL45, RASA1, LINGO4, MTMR10, SIL1, CYP2R1, JMY, TOB1,
UBXN1, RMDN1, ZNF277, COPB1, D2HGDH, PAIP1, COLEC11, TSLIG1, SOAT1, CNIH1, TRMT13, TNFAIP3, SETDB2, MRPL11, MAP1LC3B2, TPM3, RAD51AP1, LOC100132832, RPL13AP5, N4BP2L2, PCNX4, SGTB, RNASEH1, RDH11, TGFBR1,
SUN3, GLRX2, SNORD43, SETD7, MGC15705, PRSS3, ANKRD20A5P, LTN1, NFE2L3, EIF3H, HAX1, ABCA5, SNORD74, LMCD1, SPPL2A, GNPDA1, POP4, INTS14, ADPRM, BOD1L1, HLA-J, PLK2, FSD1L, FBXO4, PRDX4,
NABP1, MYOF, HAS2, CFL2, CAMLG, DUS4L, POLR1H, LAMP2, VPS52, POLR3E, RPS6KL1, RNU6ATAC, NKIRAS1, CCNG1, DCTN2, SYNGR2, ERO1A, ZNG1F, KLK12, EIF4B, PARP8, SRGN, HRK, TMEM38B, ZNF276,
VPS26A, STXBP3, HEATR4, ZNF518A, HDAC5, GALNT1, RNASEH2C, LAMA1, CEP135, ZNF33B, LOC653566, NOTCH2NLA, THG1L, MAGEA8

Down-regulated or lower (569):
AAK1, ABCC13, ABHD3, ACADVL, ACTA1, ACTN1, ACTN4, ACTR2, ACTR5, ADAMTS9, ADCY9, ADH5, ADRB1, AFAP1, AFF1, AGFG1, AHSA1, AKAP14, AKAP5, AKIRIN2, ALDH1B1, ALDH3A2, AMTN, ANKIB1, ANKRD17,
ANKRD29, ANKRD50, ANKRD52, ANLN, ANXA8L1, APBA2, ARHGAP18, ARHGAP31, ARMH3, ASB1, ASMTL, ATP2B4, ATP6V1H, ATP8B1, B4GALT5, BACE1, BAG3, BAP1, BBOF1, BCL2, BCL2L1, BEND7, BHLHE40, BIRC5, BLM,
BLMH, BMS1, BNC2, BST2, BTRC, C12orf76, C1orf198, C22orf31, C2CD2, C3orf62, C8orf33, CA7, CACYBP, CAMK1D, CAP2, CAPN2, CARMIL1, CASK, CASP10, CASP7, CBFB, CBX4, CCDC117, CCDC127, CCDC43,
CCL20, CCND2, CCT3, CCT4, CCT5, CD68, CDC25B, CDC42BPA, CDC6, CDCA2, CDCA7L, CDK19, CDKL3, CENATAC, CFAP47, CHD6, CHMP6, CHMP7, CHRM5, CHRNG, CIAO1, CIT, CKMT1A, CLASP1, CLEC12B,
CLEC4D, CLSPN, CLU, CMSS1, CNBP, CNN2, COG8, COL6A1, COMMD2, COTL1, CPOX, CREM, CROCCP3, CRTC1, CRYZ, CSRP1, CTDSPL, CYFIP2, CYLC2, CYP39A1, CZIB, DAPK1, DCAF12, DCBLD1, DDX24,
DDX52, DEPDC1B, DFFA, DIO3, DLGAP5, DNAH17, DNAH9, DNAJA4, DNAJB1, DNAJB4, DOCK4, DPYSL2, DSTYK, DTNB, DUSP6, E2F2, E2F7, E2F8, EARS2, ECSIT, EFNB2, EGR1, EI24, EIF4E3, EIF4EBP2,
EIF4H, ELAPOR1, ELK3, ENDOD1, ENPP1, EPS8, ERCC1, ERGIC1, ERLIN1, ETS1, EXT1, EZH2, FAM90A7, FANCF, FAR2, FBXO28, FECH, FGF21, FGF8, FKBP15, FLJ42627, FLJ45248, FLNB, FLOT2, FNIP2,
FRMD6, FRYL, FTSJ3, FUS, FUT4, GABPB2, GABRA5, GARIN2, GATB, GDAP1, GDI1, GEM, GFPT2, GH1, GINS2, GIT2, GLCCI1, GLIS2, GLUD2, GMPR, GNAQ, GNB5, GP6, GPAM, GPCPD1,
GPD1L, GPR34, GPX1, GRK6, GTF3C4, GTSE1, GUSB, H1-3, H2AC20, H2BC20P, H2BC9, H4C11, HACE1, HCFC2, HDHD2, HECA, HERC6, HGF, HIPK2, HJURP, HK1, HMG20A, HMGN2, HMOX1, HPX,
HSDL1, HSF1, HSP90AB1, HSPA1B, HSPA4L, HSPH1, IDH1, IFNGR2, IFT70B, IL17D, IL17RA, IL7, IMMT, IMP3, INPP5F, INTS4P2, IPO8, IPO9, ITGA2, JARID2, JMJD6, JPT1, KCNG2, KCTD8, KDM1A,
KIF13B, KIF20A, KIF21A, KIF4A, KLF10, KLHDC10, KLRC4, KMT5A, KMT5B, LANCL2, LARS2, LAS1L, LASP1, LCE3A, LGR4, LIMCH1, LIN54, LIN7C, LINC00216, LINC00852, LINC02693, LOC100130264, LOC100170939, LOC100506127, LOC375196,
LOC646513, LPCAT1, LPCAT3, LRBA, LRP8, LRRC57, LUC7L, LUC7L2, LUZP1, MAP1LC3C, MAPK13, MAPKAP1, MAPRE2, MARCKS, MB21D2, MBOAT1, MBOAT2, MCM3, MCM5, MED24, MEGF9, MINDY4, MINPP1, MIR200A, MIR99B,
MIRLET7E, MKI67, MLKL, MMAA, MMD, MMP1, MON2, MORC4, MREG, MRPL27, MRPS25, MRPS6, MRTO4, MSL2, MUC12, MYBL2, MYH9, MYL5, MYLIP, MYO10, MYO18A, NAIP, NCBP1, NCOA2, NCOA3,
NDE1, NDRG1, NEMP2, NFRKB, NFYC, NHEJ1, NPEPPS, NPW, NRBP1, NRDC, NUDT17, NUP155, NUP160, NXT2, OR2G6, OR4A5, OR5B3, OTULIN, P2RX4, P3H1, P4HA2, PABIR1, PACC1, PACS1, PACSIN2,
PAK1, PANK2, PAPSS1, PAPSS2, PAQR8, PCBD1, PCCB, PCDHB11, PCTP, PDE4DIP, PDPK2, PDXDC1, PEX19, PGAM4, PGM2L1, PIK3R3, PIP4K2B, PITPNC1, PKNOX1, PLCXD1, PLEK2, PLK1, PLP2, PLRG1, PNMA1,
PNP, PNRC2, POLE3, POLR2G, POLR3D, POP1, PP12719, PPAT, PPP1CA, PPP1R13B, PPP1R3B, PPP1R3F, PPP2R5D, PRAC1, PRAME, PRC1, PRCP, PRELP, PRKCQ, PRKD2, PRPF38A, PRRC2B, PRSS12, PSAP, PSMA4,
PSMD5, PSMF1, PXN, PYCR2, RAB11FIP1, RAB2B, RAB3IP, RABL3, RACGAP1, RAI14, RALB, RANBP1, RAP2B, RASGEF1B, RBM23, RBM5, RCC2, RCOR1, RERGL, RFC2, RFC5, RGS2, RHOJ, RMND5A, RNF145,
RNF168, RNF17, RNF183, RNFT1, RPS6KC1, RRBP1, RRH, RTTN, S100A10, S100A16, SACK1D, SCFD2, SDHAP2, SELENOW, SENP1, SENP5, SEPTIN8, SERPINH1, SERTAD4BP, SESTD1, SETD3, SF3B1, SFSWAP, SGPL1, SHANK1,
SHOC1, SHQ1, SIPA1L1, SLC12A6, SLC25A13, SLC25A19, SLC25A37, SLC30A4, SLC35F2, SMAGP, SMU1, SMYD1, SNAPC5, SNAPIN, SNHG3, SNORA71C, SNORD115-41, SNORD115-42, SNORD115-44, SNORD14C, SNORD14E, SNRNP25, SOCS2, SOCS7, SORD,
SPATS2L, SPDYE5, SPINT1, SPR, SPTB, SQOR, ST6GALNAC4, STC1, STIP1, STXBP1, SUPT5H, SYK, SYNE2, TALDO1, TAMALIN, TBX3, TCP1, TDRD7, TFAP2A, TFDP1, TGFA, TGIF1, THYN1, TIMP1, TJP2,
TLCD3A, TM4SF1, TM7SF3, TMED10, TMEM135, TMEM156, TMEM183BP, TMEM54, TMEM81, TMEM97, TMIGD1, TNFAIP8, TNIK, TNN, TOMM34, TOP1, TPI1, TPM4, TRAF2, TRIB1, TRIM16L, TRIM25, TRIM63, TSPAN13, TSPYL5,
TTLL5, TUG1, TYMS, TYR, TYW3, UBALD2, UBE2D3, UBE2Q1, UNC5C, UPK3A, UPP1, USP12, USP3, UTP20, VEGFC, VNN3P, VRK3, WASF2, WDCP, XTBD1, YRDC, YWHAB, YWHAG, ZBTB21, ZC3H7A,
ZCCHC14, ZEB1, ZFAND2A, ZKSCAN3, ZMYM4, ZMYND11, ZNF204P, ZNF300P1, ZNF318, ZNF394, ZNF445, ZNF473, ZNF534, ZNF672, ZNF706, ZNF711, ZNF764, ZNF852, ZSWIM1

Study: GSE12762
